Set: MCF7 CUDC-101 100NM 24H
Species: Homo sapiens
Database: Enrichr library Sciplex Drug Perturbation Signatures 2025
Set type: genes differentially expressed after treatment with a drug or compound
Resource: https://jaspar.elixir.no/

Up-regulated or higher (499):
AAK1, ABCA12, ABCA5, ABCC5, ABHD17B, ACBD6, ACD, ADAT1, ADCY1, ADIPOR2, AEBP2, AFDN, AFF4, AFG2A, AGPAT3, AGR2, AK1, AK3, AKAP1, AKTIP, ALCAM, ALDH16A1, ANK3, ANKRD17, ANKRD27,
ANP32A, ANXA11, AP3S1, APEX1, AQP3, AREG, ARFGEF1, ARHGAP10, ARHGAP12, ARHGAP18, ARHGAP26, ARHGAP35, ARHGEF28, ARID2, ARID4B, ARMC9, ARRB1, ATP11C, ATP1B1, ATP2B1, ATP5MJ, ATP6V0D1, ATP6V1A, ATRNL1, ATRX,
B3GALNT1, BABAM2, BAG3, BAMBI, BBS4, BBS9, BCAR3, BCAS3, BCAS4, BCKDHB, BCL2, BCLAF1, BICD2, BICDL2, BOP1, CAB39L, CADM1, CALCR, CAMKMT, CAMSAP2, CAND1, CAV1, CBR4, CCDC6, CCN5,
CCSER1, CCT4, CDC27, CDC5L, CDK17, CDV3, CELSR2, CEP350, CERS6, CFAP161, CHD8, CHPF, CHPT1, CLASP2, CLASRP, CLU, CMBL, CNIH4, CNOT2, COMT, COP1, COX7A2L, CROT, CSTPP1, CTNNA3,
CTSD, CXXC5, CYP1B1, DCPH1, DDI2, DDTL, DENND1A, DHCR24, DHRS7, DHTKD1, DIAPH1, DIDO1, DNAJB6, DNASE1, DNASE2, DNMBP, DRAM1, DSCAM, DST, DTNBP1, DUSP16, DUSP18, EEF1A2, EEIG1, EGLN3,
EIF3D, EIF4G3, EIF5B, ELF3, EMC4, EMC7, EPHA6, EPRS1, EPS15L1, EPS8L2, ERBB4, ERMP1, ESR1, ESRP2, EXD2, EXOC2, EXOC4, EXOC6B, FAF1, FAF2, FAM107B, FAM168A, FAM178B, FAM241A, FAM91A1,
FBH1, FBP1, FHIT, FIGN, FLNB, FNBP1, FOXA1, FOXK2, FRMD3, FRS2, G2E3, GALNT6, GALNTL6, GAN, GATAD2A, GATAD2B, GCLC, GIT2, GK5, GLCCI1, GLRA3, GLUL, GNAS, GNGT1, GNPTAB,
GPBP1L1, GPC6, GPR137C, GPR75-ASB3, GPRC5A, GREB1, GREB1L, GRHL2, GRN, GSN, GSTM3, GTF2IRD2B, GULP1, H2AC6, H2BC5, H2BC8, HDAC9, HECTD2, HECW2, HERC4, HIP1, HS6ST3, HSPB1, IGFBP4, IGFBP5,
IGSF1, INPP4B, INSIG1, INVS, IP6K2, IRF2BPL, ISOC1, ITGB5, ITPR2, ITPRID2, ITSN1, JAK1, JAK2, JTB, JUND, KANK1, KANSL1L, KCMF1, KIAA0513, KIDINS220, KMT2E, KPNB1, KRT18, KRT19, KRT8,
KTN1, LARP1, LARS2, LDLRAD3, LGALS3, LGR4, LIMD1, LLGL2, LMBR1, LPIN1, LRCH1, LRRFIP2, LTBP1, LURAP1L, LYPD6B, MACROD2, MALRD1, MAN1A1, MAP3K1, MAP3K2, MAPK10, MAPK14, MBD5, MBOAT1, MBOAT7,
MCM9, MDGA2, MECOM, MEIS1, MGAT5, MORF4L2, MPHOSPH8, MPP2, MPZ, MRPL30, MRPS18B, MSI2, MTF2, MUC16, MUC5B, MYB, MYH10, MYH14, MYOF, NAALADL2, NBAS, NBEA, NCAM2, NCKAP5, NCOA6,
NDRG3, NECAB1, NEDD4L, NFE2L1, NFE2L2, NFIB, NFKBIA, NHERF1, NMD3, NME7, NOA1, NPNT, NPY1R, NQO1, NR2F2, NRCAM, NRG3, NSMCE2, NUCB2, NXNL2, OCIAD1, OSBP, OSBPL11, OSBPL8, OXA1L,
OXCT1, PACS1, PARD3B, PARD6B, PATJ, PCBP2, PCDH7, PCNX1, PCSK2, PDE6D, PDE8A, PEBP1, PEX11A, PEX14, PGM2L1, PHF21A, PHF8, PHLPP2, PIAS1, PIGU, PISD, PKNOX1, PKP4, PLCXD3, PLEKHM3,
PLXDC2, PNN, PNPLA8, PPP1R12B, PPP1R15B, PPP2R5E, PREX1, PRSS23, PRXL2A, PSD3, PSMA7, PSMB3, PSMC2, PSPC1, PTMS, PTPN12, PURA, QKI, QPRT, RAB29, RABEP1, RABGAP1, RAD23B, RALGPS1, RAMP3,
RAP1A, RAP1GDS1, RAPH1, RB1CC1, RBFOX2, RBM33, RDX, RERE, RGS6, RHBDD1, RHOB, RHOBTB3, RIC1, RICTOR, RNF13, ROCK2, RSRC1, RTN3, RUNX1, S100A11, SCAF11, SCD, SEMA3C, SEMA5A, SENP5,
SETD2, SF3B1, SFI1, SFT2D2, SFXN2, SH3YL1, SIK3, SIPA1L2, SKAP2, SKIC3, SLC10A3, SLC19A2, SLC24A3, SLC25A24, SLC25A25, SLC25A26, SLC2A1, SLC30A5, SLC35E3, SLC37A1, SLC38A2, SLC39A10, SLC39A11, SLC5A3, SLC6A14,
SLC9A1, SLC9A2, SLCO4A1, SMG6, SMYD3, SNTB2, SNW1, SNX1, SNX14, SNX29, SPACA6, SPG7, SPOPL, SPPL2A, SPTSSB, SQLE, SREBF2, SRGAP1, SRPK1, ST3GAL2, STARD10, STARD13, STARD7, STC1, STC2,
STPG2, STX16, STX5, SUCO, SULF2, SYCP2, SYDE2, SYMPK, TACC1, TAGLN2, TALDO1, TANGO6, TAPT1, TASOR, TBC1D5, TBC1D9, TBCK, TBX2, TECPR2, TENM3, TENT4B, TESK2, TEX14, TFAP2C, THEM6,
THOC2, THSD4, TINCR, TJP1, TMEM135, TMEM147, TMEM184A, TMEM38A, TMEM64, TNFRSF11B, TNKS2, TOM1L2, TPD52L1, TRERF1, TRPC4AP, TSGA10, TTBK2, TTC1, TTC17, TUFM, TXNIP, TXNRD1, UBL4A, UBR4, UFC1,
UGDH, ULK1, USP24, USP33, USP54, VAV3, VCP, VPS13B, VPS41, VWA8, WNK1, WWOX, WWP1, XBP1, XYLT1, YBEY, YIPF4, YWHAB, ZBTB10, ZFAND3, ZMYM4, ZNF148, ZNF721, ZNF804B

Down-regulated or lower (500):
ABHD2, ABHD3, ABI2, ACSL3, ACTG1, ACTN4, ADAM10, ADGRG6, ADPGK, AGAP1, AKAP8L, ANAPC5, ANXA2, AP1G1, APBB2, APLP2, APPBP2, APRT, ARHGAP1, ARHGDIA, ARID1A, ARID1B, ARL6IP1, ARSG, ASAP1,
ASCC3, ATAD2, ATP2C2, ATP9A, ATXN7, BAZ1A, BBX, BDP1, BLM, BMP7, BMPR2, BOD1L1, BRCA2, BRIP1, BRWD1, CABLES1, CACNA1C, CACNG4, CALR, CALU, CAMK1D, CANX, CAPNS1, CAPZB, CASP8AP2,
CBX1, CCDC170, CCND1, CCNI, CDC42BPB, CHD6, CHURC1, CKAP5, CLASP1, CLDN7, CLIP1, CMIP, COL18A1, COL4A5, COPG2, COX8A, CPSF1, CPT1A, CSE1L, CSNK1A1, CSNK2A2, CYRIB, DAAM1, DCTN5, DDX6,
DGKE, DGKH, DHX57, DIAPH2, DLG5, DLGAP3, DLGAP4, DNAAF9, DNAJC22, DNPEP, DOP1B, DSPP, DTD1, DTNB, DYNC1H1, EEF1D, EEF2, EIF2AK2, EIF3B, EIF4B, EIF4G1, ELAPOR1, ELP2, EML4, EMP2,
ENO1, ENOSF1, ENSA, EPHA4, ERBB3, ERBIN, ERC2, ESD, ESRP1, EVL, EWSR1, EXD3, FA2H, FAM120A, FAM13B, FAM174B, FAM222B, FANCA, FANCC, FAU, FBXO42, FGF13, FLNA, FLOT1, FNBP4,
FOXK1, FOXO1, FOXP1, GALK2, GALNT10, GAPDH, GFPT1, GIPC1, GLG1, GNA14, GNAQ, GNB1, GNB2, GPATCH8, GRB2, GSE1, GSK3B, GTF2IRD1, H1-10, H2AJ, H3-3B, HADHA, HEATR6, HIF1A, HLA-E,
HLCS, HNRNPC, HNRNPF, HNRNPM, HOMER2, HS3ST3A1, HSP90B1, HUWE1, ICA1, IFI27, IFI6, IFITM3, IGF1R, INSR, IQANK1, IQGAP1, ISG15, ITGB1, ITGB4, JARID2, JMJD1C, JPT2, KAT6B, KDM2B, KDM3B,
KDM4C, KIF1B, KIF2A, KLHDC10, KMT2A, KMT2C, KMT5B, KPNA2, KPNA6, LDLR, LGALS3BP, LMNA, LOC102724023, LOC112694756, LONP2, LPP, LRMDA, LRP1B, LRP5, LRPPRC, LRRFIP1, LY6E, MACC1, MAGED2, MAN1A2,
MAP3K5, MAP4, MAP4K3, MAP4K4, MAPK1IP1L, MARK3, MB21D2, MBTD1, MCMBP, MDM2, MECP2, MED12L, MED13, MIA3, MIS18BP1, MKI67, MLLT10, MLLT3, MLXIP, MREG, MRPL13, MTDH, MTG2, MTHFD1L, MUC1,
MYH9, MYO10, MYO1E, MYO5A, MYO5C, MZT2B, NACA, NCOA2, NCOA3, NCOR1, NDUFAF6, NDUFS1, NEBL, NECTIN2, NEO1, NFATC3, NIBAN2, NOP58, NOTCH2, NPDC1, NPM1, NRIP1, NUCKS1, NUFIP2, NUMB,
NUP155, P4HB, PABPC1, PAFAH1B1, PARN, PBX1, PDIA6, PDLIM5, PDS5A, PDXK, PFKFB3, PFN1, PHF14, PHF20, PHGDH, PI4KB, PITPNC1, PKIB, PLEC, PLEKHA7, PMEPA1, PODXL, POLE, POTEF, POU2F1,
PPA2, PPDPF, PPIG, PPM1E, PPP1CA, PPP2R5C, PPP4R3A, PPP6R3, PRKAR2A, PRKCA, PRKCE, PRKCSH, PRKDC, PROC, PRPF6, PRR11, PRRC2B, PSMD12, PSMD6, PTBP2, PTBP3, PTGES3, PTK2, PTMA, PTPRA,
PTPRE, PTPRG, PTPRK, PUS7, PXDN, RAB10, RACK1, RAD51C, RBBP4, RHEB, RIPK1, RMND5B, RNASE1, RNASE12, RNF216, RNFT1, RPL10A, RPL12, RPL13A, RPL15, RPL18, RPL23, RPL28, RPL29, RPL30,
RPL35, RPL35A, RPL37, RPL37A, RPL38, RPL39, RPL5, RPL7, RPL8, RPLP0, RPLP1, RPLP2, RPN1, RPS11, RPS12, RPS15, RPS16, RPS17, RPS18, RPS19, RPS2, RPS21, RPS24, RPS27A, RPS29,
RPS3, RPS4X, RPS5, RPS6KA5, RPS7, RPS8, RPS9, RPSA, RRP1B, SACK1B, SAPCD2, SASH1, SBNO1, SCAI, SCD5, SDK1, SEC11A, SEC31A, SENP6, SEPTIN6, SEPTIN9, SERPINA3, SETX, SH3D19, SHANK2,
SHISA9, SIDT1, SIL1, SIN3A, SKA2, SLC12A9, SLC25A21, SLC25A43, SLC27A4, SLC39A6, SLC43A2, SLC4A7, SLC7A2, SLC7A5, SLC9A7, SMAD3, SMARCA4, SMARCA5, SMIM14, SMURF1, SMURF2, SND1, SNRNP70, SNRPD2, SPAG9,
SPIDR, SPPL3, SPTAN1, SPTBN1, SPTLC2, SRGAP2, SRMS, SRSF4, SSR2, SSR4, ST6GALNAC2, ST8SIA4, STAG2, STAT1, STK24, STK38, STX8, SYNE2, SYNGR2, SYTL2, TANC2, TASOR2, TBL1X, TCF12, TCF7L2,
TET2, TFDP2, TFF1, THADA, TLK2, TM7SF3, TMBIM6, TMEM120B, TMEM150C, TMEM178B, TMEM245, TMEM44, TMPO, TMSB10, TMSB4X, TNPO3, TOMM20, TOP1, TP53, TPD52, TPM3, TPM4, TPT1, TPX2, TRA2A,
TRAF3, TRIM33, TRIM37, TSC22D1, TTC19, TTC28, TTC3, TUBA1B, TXN2, UBA52, UBAP2, UBB, UBC, UBE3C, UBE4A, UGGT2, USP32, USP9X, UTRN, VAPA, VAPB, VGLL4, VMP1, VPS72, WAC,
WASHC5, WEE1, WWC1, WWC2, XIAP, XPO1, XXYLT1, YWHAE, YWHAZ, ZBTB35, ZC3HAV1, ZDHHC12, ZFP64, ZFYVE16, ZKSCAN1, ZMYND8, ZNF124, ZNF217, ZNF292, ZNF331, ZNF609, ZNF638, ZNF791, ZNRF1, ZNRF3
